# Osimertinib (mesylate)_RPMI-7951

Organism: Homo sapiens
Source: Harmonizome dataset Tahoe Therapeutics Tahoe 100M Perturbation Atlas
Set type: drug perturbation
Association: gene-drug perturbation associations by differential expression of gene following drug perturbation
Measurement: gene expression by RNA-seq

Osimertinib (mesylate) perturbation in RPMI-7951 cell line (Tahoe Therapeutics)

Increased expression (100):
- STC1 (stanniocalcin 1)
- FTH1 (ferritin heavy chain 1)
- MYH9 (myosin heavy chain 9)
- VIM (vimentin)
- PGK1 (phosphoglycerate kinase 1)
- B2M (beta-2-microglobulin)
- HSP90AB1 (heat shock protein 90 alpha family class B member 1)
- PPP1R15A (protein phosphatase 1 regulatory subunit 15A)
- BHLHE40 (basic helix-loop-helix family member e40)
- PTMA (prothymosin alpha)
- EEF2 (eukaryotic translation elongation factor 2)
- MT2A (metallothionein 2A)
- ANXA2 (annexin A2)
- ENO1 (enolase 1)
- H1-0 (H1.0 linker histone)
- HSP90AA1 (heat shock protein 90 alpha family class A member 1)
- HSPA5 (heat shock protein family A (Hsp70) member 5)
- CALR (calreticulin)
- CTSB (cathepsin B)
- CXCL8 (C-X-C motif chemokine ligand 8)
- ITGA5 (integrin subunit alpha 5)
- ADM (adrenomedullin)
- YBX1 (Y-box binding protein 1)
- HNRNPH1 (heterogeneous nuclear ribonucleoprotein H1)
- HNRNPU (heterogeneous nuclear ribonucleoprotein U)
- SRRM2 (serine/arginine repetitive matrix 2)
- ANGPTL4 (angiopoietin like 4)
- DDIT4 (DNA damage inducible transcript 4)
- KDM3A (lysine demethylase 3A)
- PCBP2 (poly(rC) binding protein 2)
- TOP2A (DNA topoisomerase II alpha)
- MKI67 (marker of proliferation Ki-67)
- SPARC (secreted protein acidic and cysteine rich)
- SPTBN1 (spectrin beta, non-erythrocytic 1)
- ARL6IP1 (ARL6 interacting reticulophagy regulator 1)
- USP9X (ubiquitin specific peptidase 9 X-linked)
- ITGB1 (integrin subunit beta 1)
- RPS27A (ribosomal protein S27a)
- FLNA (filamin A)
- SYNCRIP (synaptotagmin binding cytoplasmic RNA interacting protein)
- ELL2 (elongation factor for RNA polymerase II 2)
- MMP2 (matrix metallopeptidase 2)
- SF3B2 (splicing factor 3b subunit 2)
- UBC (ubiquitin C)
- SUPT5H (SPT5 homolog, DSIF elongation factor subunit)
- YWHAE (tyrosine 3-monooxygenase/tryptophan 5-monooxygenase activation protein epsilon)
- HNRNPA2B1 (heterogeneous nuclear ribonucleoprotein A2/B1)
- LDHA (lactate dehydrogenase A)
- IGFBP3 (insulin like growth factor binding protein 3)
- RPL12 (ribosomal protein L12)
- HILPDA (hypoxia inducible lipid droplet associated)
- SFTPA2 (surfactant protein A2)
- ARRDC3 (arrestin domain containing 3)
- DNAJC5 (DnaJ heat shock protein family (Hsp40) member C5)
- TMSB4X (thymosin beta 4 X-linked)
- LGALS1 (galectin 1)
- HMGB2 (high mobility group box 2)
- CALM2 (calmodulin 2)
- PSMA7 (proteasome 20S subunit alpha 7)
- ICAM1 (intercellular adhesion molecule 1)
- INHBA (inhibin subunit beta A)
- KIF5B (kinesin family member 5B)
- PRRC2C (proline rich coiled-coil 2C)
- RPL35A (ribosomal protein L35a)
- COL7A1 (collagen type VII alpha 1 chain)
- RAD23B (RAD23 nucleotide excision repair protein B)
- MYL6 (myosin light chain 6)
- HIF1A (hypoxia inducible factor 1 subunit alpha)
- FAM162A (family with sequence similarity 162 member A)
- TIMP1 (TIMP metallopeptidase inhibitor 1)
- SLC25A36 (solute carrier family 25 member 36)
- HSPD1 (heat shock protein family D (Hsp60) member 1)
- APP (amyloid beta precursor protein)
- ERRFI1 (ERBB receptor feedback inhibitor 1)
- S100A9 (S100 calcium binding protein A9)
- RPS19 (ribosomal protein S19)
- NPM1 (nucleophosmin 1)
- TRA2A (transformer 2 alpha homolog)
- RPL23 (ribosomal protein L23)
- TOP2B (DNA topoisomerase II beta)
- LUC7L3 (LUC7 like 3 pre-mRNA splicing factor)
- RPS8 (ribosomal protein S8)
- TMSB10 (thymosin beta 10)
- SNAPC1 (small nuclear RNA activating complex polypeptide 1)
- CANX (calnexin)
- PABPN1 (poly(A) binding protein nuclear 1)
- RACK1 (receptor for activated C kinase 1)
- CD164 (CD164 molecule)
- EIF1 (eukaryotic translation initiation factor 1)
- CSDE1 (cold shock domain containing E1)
- NPTN (neuroplastin)
- BRD2 (bromodomain containing 2)
- HNRNPA1 (heterogeneous nuclear ribonucleoprotein A1)
- PDK3 (pyruvate dehydrogenase kinase 3)
- SPAG5 (sperm associated antigen 5)
- RNF145 (ring finger protein 145)
- MATR3 (matrin 3)
- RPLP1 (ribosomal protein lateral stalk subunit P1)
- STAT1 (signal transducer and activator of transcription 1)
- YTHDC1 (YTH N6-methyladenosine RNA binding protein C1)

Decreased expression (100):
- NDRG1 (N-myc downstream regulated 1)
- FN1 (fibronectin 1)
- GAPDH (glyceraldehyde-3-phosphate dehydrogenase)
- PSD3 (pleckstrin and Sec7 domain containing 3)
- GBE1 (1,4-alpha-glucan branching enzyme 1)
- FNDC3B (fibronectin type III domain containing 3B)
- COL1A2 (collagen type I alpha 2 chain)
- NRP1 (neuropilin 1)
- AGAP1 (ArfGAP with GTPase domain, ankyrin repeat and PH domain 1)
- ZBTB20 (zinc finger and BTB domain containing 20)
- USP34 (ubiquitin specific peptidase 34)
- EGR1 (early growth response 1)
- SEC31A (SEC31 homolog A, COPII component)
- COL6A1 (collagen type VI alpha 1 chain)
- TIMP3 (TIMP metallopeptidase inhibitor 3)
- ASPH (aspartate beta-hydroxylase)
- MBD5 (methyl-CpG binding domain protein 5)
- CDH13 (cadherin 13)
- ANKRD28 (ankyrin repeat domain 28)
- LRRFIP1 (LRR binding FLII interacting protein 1)
- FHIT (fragile histidine triad diadenosine triphosphatase)
- PTPRG (protein tyrosine phosphatase receptor type G)
- ATXN1 (ataxin 1)
- PDE4D (phosphodiesterase 4D)
- DST (dystonin)
- NBEAL1 (neurobeachin like 1)
- PTK2 (protein tyrosine kinase 2)
- SEC24D (SEC24 homolog D, COPII component)
- GOLGB1 (golgin B1)
- COL1A1 (collagen type I alpha 1 chain)
- NPAS2 (neuronal PAS domain protein 2)
- SETD5 (SET domain containing 5)
- NAV1 (neuron navigator 1)
- ZC3HAV1 (zinc finger CCCH-type containing, antiviral 1)
- GLIS3 (GLIS family zinc finger 3)
- HM13 (histocompatibility minor 13)
- PTPN14 (protein tyrosine phosphatase non-receptor type 14)
- EXT1 (exostosin glycosyltransferase 1)
- MAP4 (microtubule associated protein 4)
- GNAS (GNAS complex locus)
- FNIP1 (folliculin interacting protein 1)
- ZEB1 (zinc finger E-box binding homeobox 1)
- IQCJ-SCHIP1 (IQCJ-SCHIP1 readthrough)
- ZBTB38 (zinc finger and BTB domain containing 38)
- ITCH (itchy E3 ubiquitin protein ligase)
- BIRC6 (baculoviral IAP repeat containing 6)
- LPP (LIM domain containing preferred translocation partner in lipoma)
- ANKIB1 (ankyrin repeat and IBR domain containing 1)
- KCNMA1 (potassium calcium-activated channel subfamily M alpha 1)
- NBAS (NBAS subunit of NRZ tethering complex)
- SMYD3 (SET and MYND domain containing 3)
- EXOC4 (exocyst complex component 4)
- NF1 (neurofibromin 1)
- ZMYND8 (zinc finger MYND-type containing 8)
- TXNRD1 (thioredoxin reductase 1)
- CLTC (clathrin heavy chain)
- PKM (pyruvate kinase M1/2)
- TGFBI (transforming growth factor beta induced)
- MCTP2 (multiple C2 and transmembrane domain containing 2)
- CAPZB (capping actin protein of muscle Z-line subunit beta)
- EXOC6B (exocyst complex component 6B)
- ABL2 (ABL proto-oncogene 2, non-receptor tyrosine kinase)
- BBX (BBX high mobility group box domain containing)
- RABGEF1 (RAB guanine nucleotide exchange factor 1)
- ANKRD17 (ankyrin repeat domain 17)
- ARID1B (AT-rich interaction domain 1B)
- AAK1 (AP2 associated kinase 1)
- GOLGA4 (golgin A4)
- BPTF (bromodomain PHD finger transcription factor)
- POTEF (POTE ankyrin domain family member F)
- GSK3B (glycogen synthase kinase 3 beta)
- P4HB (prolyl 4-hydroxylase subunit beta)
- CLIC4 (CLIC family member 4)
- CDCP1 (CUB domain containing protein 1)
- BBS9 (Bardet-Biedl syndrome 9)
- RUNX1 (RUNX family transcription factor 1)
- TMEM165 (transmembrane protein 165)
- YEATS2 (YEATS domain containing 2)
- DDR2 (discoidin domain receptor tyrosine kinase 2)
- GFPT1 (glutamine--fructose-6-phosphate transaminase 1)
- FBXO32 (F-box protein 32)
- TPM1 (tropomyosin 1)
- PPIB (peptidylprolyl isomerase B)
- HERC4 (HECT and RLD domain containing E3 ubiquitin protein ligase 4)
- CDK19 (cyclin dependent kinase 19)
- ITPR1 (inositol 1,4,5-trisphosphate receptor type 1)
- TRPC4AP (transient receptor potential cation channel subfamily C member 4 associated protein)
- BICD1 (BICD cargo adaptor 1)
- ZNF609 (zinc finger protein 609)
- TNS3 (tensin 3)
- SBF2 (SET binding factor 2)
- IARS1 (isoleucyl-tRNA synthetase 1)
- VPS13B (vacuolar protein sorting 13 homolog B)
- APCDD1L (APC down-regulated 1 like)
- DLG1 (discs large MAGUK scaffold protein 1)
- PDIA5 (protein disulfide isomerase family A member 5)
- HDAC8 (histone deacetylase 8)
- IGF2BP3 (insulin like growth factor 2 mRNA binding protein 3)
- RAB5A (RAB5A, member RAS oncogene family)
- JMJD1C (jumonji domain containing 1C)
